Organism: Homo sapiens
Source: Harmonizome dataset LINCS L1000 CMAP Chemical Perturbation Consensus Signatures
Set type: small molecule perturbation
Association: gene-small molecule associations by differential expression of gene following small molecule perturbation
Measurement: gene expression by L1000 assay

Decreased expression (1):
GAPDH

Set: BRD-K15524596
